Organism: Homo sapiens
Source: Harmonizome dataset CMAP Signatures of Differentially Expressed Genes for Small Molecules
Set type: small molecule perturbation
Association: gene-small molecule associations by differential expression of gene following small molecule perturbation
Measurement: gene expression by microarray

Increased expression (100):
- ACTN2 (actinin alpha 2)
- AHNAK (AHNAK nucleoprotein)
- AKAP8L (A-kinase anchoring protein 8 like)
- ARHGAP1 (Rho GTPase activating protein 1)
- AUTS2 (activator of transcription and developmental regulator AUTS2)
- CACNA1H (calcium voltage-gated channel subunit alpha1 H)
- CCDC28B (coiled-coil domain containing 28B)
- CCRL2 (C-C motif chemokine receptor like 2)
- CD6 (CD6 molecule)
- CDK6 (cyclin dependent kinase 6)
- CHRNA4 (cholinergic receptor nicotinic alpha 4 subunit)
- CLEC3B (C-type lectin domain family 3 member B)
- CLEC4E (C-type lectin domain family 4 member E)
- CNKSR1 (connector enhancer of kinase suppressor of Ras 1)
- CROCCP3 (CROCC pseudogene 3)
- DAB2 (DAB adaptor protein 2)
- DCBLD2 (discoidin, CUB and LCCL domain containing 2)
- DDIT4 (DNA damage inducible transcript 4)
- DDX60 (DExD/H-box helicase 60)
- DOP1B (DOP1 leucine zipper like protein B)
- EDA (ectodysplasin A)
- ELN (elastin)
- ENTPD1 (ectonucleoside triphosphate diphosphohydrolase 1)
- EPHA1 (EPH receptor A1)
- ETV6 (ETS variant transcription factor 6)
- FBXL7 (F-box and leucine rich repeat protein 7)
- FOXG1 (forkhead box G1)
- GNA15 (G protein subunit alpha 15)
- GNG13 (G protein subunit gamma 13)
- GRB10 (growth factor receptor bound protein 10)
- GRIA3 (glutamate ionotropic receptor AMPA type subunit 3)
- HNF1B (HNF1 homeobox B)
- HTR1E (5-hydroxytryptamine receptor 1E)
- ICOSLG (inducible T cell costimulator ligand)
- IFIT1 (interferon induced protein with tetratricopeptide repeats 1)
- IFIT5 (interferon induced protein with tetratricopeptide repeats 5)
- IL18 (interleukin 18)
- INHBE (inhibin subunit beta E)
- ITGA8 (integrin subunit alpha 8)
- KLF4 (KLF transcription factor 4)
- KLK13 (kallikrein related peptidase 13)
- KRT85 (keratin 85)
- KYNU (kynureninase)
- L3MBTL1 (L3MBTL histone methyl-lysine binding protein 1)
- LMF2 (lipase maturation factor 2)
- LY75 (lymphocyte antigen 75)
- MAK (male germ cell associated kinase)
- MAOB (monoamine oxidase B)
- MAP4 (microtubule associated protein 4)
- MAPK7 (mitogen-activated protein kinase 7)
- MARS1 (methionyl-tRNA synthetase 1)
- MC2R (melanocortin 2 receptor)
- MTHFR (methylenetetrahydrofolate reductase)
- NCAN (neurocan)
- NR0B2 (nuclear receptor subfamily 0 group B member 2)
- NUPR1 (nuclear protein 1, transcriptional regulator)
- OAS2 (2'-5'-oligoadenylate synthetase 2)
- OASL (2'-5'-oligoadenylate synthetase like)
- OR1F1 (olfactory receptor family 1 subfamily F member 1)
- PAIP2B (poly(A) binding protein interacting protein 2B)
- PCDHGA8 (protocadherin gamma subfamily A, 8)
- PCM1 (pericentriolar material 1)
- PDE4C (phosphodiesterase 4C)
- PDZD2 (PDZ domain containing 2)
- PGGHG (protein-glucosylgalactosylhydroxylysine glucosidase)
- PLEKHO2 (pleckstrin homology domain containing O2)
- PPP1R15A (protein phosphatase 1 regulatory subunit 15A)
- PSMB9 (proteasome 20S subunit beta 9)
- PTPRM (protein tyrosine phosphatase receptor type M)
- QTMAN (queuosine-tRNA mannosyltransferase)
- RAC2 (Rac family small GTPase 2)
- RARRES2 (retinoic acid receptor responder 2)
- RUNDC3A (RUN domain containing 3A)
- RUNX1 (RUNX family transcription factor 1)
- SARM1 (sterile alpha and TIR motif containing 1)
- SAYSD1 (SAYSVFN motif domain containing 1)
- SH3BP2 (SH3 domain binding protein 2)
- SIDT2 (SID1 transmembrane family member 2)
- SLC35E2A (solute carrier family 35 member E2A (pseudogene))
- SLC6A6 (solute carrier family 6 member 6)
- SLC7A11 (solute carrier family 7 member 11)
- SLFN12 (schlafen family member 12)
- SPTAN1 (spectrin alpha, non-erythrocytic 1)
- SV2B (synaptic vesicle glycoprotein 2B)
- SYN3 (synapsin III)
- TICAM1 (TIR domain containing adaptor molecule 1)
- TLE4 (TLE family member 4, transcriptional corepressor)
- TRD (T cell receptor delta locus)
- TSC22D2 (TSC22 domain family member 2)
- TTLL5 (tubulin tyrosine ligase like 5)
- USP22 (ubiquitin specific peptidase 22)
- VAC14 (VAC14 component of PIKFYVE complex)
- VAMP2 (vesicle associated membrane protein 2)
- WIPI2 (WD repeat domain, phosphoinositide interacting 2)
- YY2 (YY2 transcription factor)
- ZNF282 (zinc finger protein 282)
- ZNF286A (zinc finger protein 286A)
- ZNF419 (zinc finger protein 419)
- ZNF750 (zinc finger protein 750)
- ZNF76 (zinc finger protein 76)

Decreased expression (99):
ZNF492, TMEM158, PCDHB8, PMCHL1, RPL10L, RNF39, NOCT, WDR91, KIFC1, FGD1, RIBC2, CENPC, RHOBTB2, CD83, IRF1, HERC6, ZNF446, BTBD2, FBXL8, PER3, ERMAP, ZNF442, STEAP4, INCENP, DGKE,
AFF4, TPRA1, NOS1AP, OSMR, MAP3K8, TRAPPC14, S100A9, ACTL8, USP27X, C1QTNF3, TUBA3C, MICOS10P1, NOL12, XAB2, AHDC1, VASH2, PSG4, EFNA3, CHST11, ODAD2, ZNF324, MPP3, INO80D, SLC12A9, LHPP,
TNFSF9, ERO1A, GPR27, STRA6, HOXC10, SPON2, CAPN15, ABHD17B, ACTG2, CD82, NOL10, PCDHB13, ARL15, CCNT1, DBF4B, BCAS1, N4BP3, ZNF862, SLC5A5, OSGIN1, ARHGDIG, ZNF480, BST2, NPIPB3, NRSN2,
RPGRIP1L, GFPT2, DUSP2, ARHGEF6, MUC3A, PRKCE, POTEKP, DNMT3A, CGA, AKR1B1, LIN7A, PGBD5, TAGLN, MAGI1, FGF23, EMID1, PLD2, MACF1, TGFBR3, ZNF675, TAOK1, SLN, ERN2, C5AR2

Set: tribenoside-5429
